Gene set: BRAF_knockdown_193_GSE5481
Species: Homo sapiens
Database: Enrichr library Kinase Perturbations from GEO
Study: GSE5481
Set type: genes differentially expressed after knockdown, knockout, mutation or overexpression of the named gene
Resource: http://www.ncbi.nlm.nih.gov/geo/

Up-regulated or higher (300):
ABCA5, ABLIM1, ABTB1, ACOT6, ACSBG1, ADAM30, ADD2, ADGRF2P, ADORA2A, ALPK2, AMBP, AMPH, ANAPC4, ANGPTL1, AOAH, AP4E1, AQP5, ARHGEF12, ASB17, ATP10A, ATP1A2, ATP7A, BAZ2B, BRD7, BTBD8,
C12orf42, C12orf60, C14orf93, C1R, C1S, C4BPA, C5, C7, CASC2, CCDC9, CCL15, CCL18, CD163, CDC40, CDC7, CDH6, CEACAM7, CECR7, CFAP141, CHGA, CHM, CHRD, CHRNA5, CHST3, CIBAR2,
CIMIP1, CKMT2, CLCF1, CLDN10, CLTRN, CNTD1, COL16A1, COL4A6, CPD, CPNE4, CPXM2, CREB3L1, CRYAB, CRYBG2, CYP3A7, D2HGDH, DAAM1, DACT1, DKK3, DLX3, DLX5, DMWD, DNAJA3, DNAJB5, DOK6,
DPYD, DRC9, DSG2, DUSP13B, DUT, DYNC1I2, ECEL1, EFHB, ELK3, ENG, ENPP3, EPB41L4B, EPHB2, EPOR, F2RL2, FAM174C, FASTKD2, FCN1, FEZ1, FGF1, FLJ37035, FMO5, FMOD, FMR1, FOLR3,
FPR1, FSIP1, GATA1, GJA4, GJC1, GNG3, GOLGA1, GPLD1, GPR132, GPR4, GRK4, GRM5, GRM7, GRTP1, GSTA4, GUCA1B, HABP2, HAPLN4, HECW1, HERC6, HIBCH, HIPK3, HK3, HTR2C, HYDIN,
ID2, IER2, IFIH1, IGKC, IL15, IL18, IL18RAP, IL23A, IL7R, ILRUN, INPP5D, IRX1, ISL1, ITGAL, ITGB7, JAM2, KATNB1, KCNK1, KCNMB2, KIF12, KITLG, KLF4, KLK6, KRT8, LCN8,
LGI3, LHB, LHX4, LNX1, LOC283710, LOC284244, LOC388692, LOC399715, LOC400927, LRFN5, LRRC15, LZTFL1, MAB21L1, MAFB, MAN1B1, MAP3K10, MMP19, MPP7, MXD4, MYF5, MYL9, MYO7A, NDRG4, NDUFA11, NFKB1,
NICN1, NR6A1, NSG2, NTRK2, NUAK1, NUPR1, OCLN, ODR4, OGFOD1, OGG1, OLFML2A, OR2W3, P3H2, PAX9, PCDHB2, PCDHB4, PCDHB7, PDE1B, PDE6H, PDK2, PGM5, PGM5P2, PHKG1, PIN4, PLCZ1,
PLXNA3, PLXNB3, PNRC1, POGLUT3, POSTN, POU2AF1, POU3F1, POU3F4, PPFIA2, PPP2R2D, PPY, PRDM5, PRKAG1, PRND, PROC, PTGFR, RASAL1, RASGEF1A, RFPL2, RGS13, RIBC1, RNASE11, RTL5, RYR3, SACK1A,
SCARA5, SELPLG, SERINC2, SERPINA5, SERPINF2, SEZ6L2, SGPP2, SH2D2A, SH3YL1, SHPRH, SIRPB1, SLC15A1, SLC19A1, SLC1A7, SLC22A14, SLC22A16, SLC29A4, SLC35F3, SLC37A1, SLC38A5, SLC4A5, SLFNL1, SLURP1, SMPDL3B, SNAP25,
SORCS1, SOS1, SOX3, SPTAN1, STAT5A, STMN4, SUSD3, SYT12, TAF4B, TAF5, TDRD3, TFPI, TFR2, TGFBR1, TGFBR2, TGM1, THBS3, TIPE2, TLR5, TLR7, TLX2, TMC5, TMEM106A, TMEM67, TMEM71,
TNFRSF4, TOMM34, TRARG1, TRHDE, TRIM58, TRIOBP, TSEN34, TSPAN12, TSPAN2, TTC16, TTLL2, TUBE1, UNKL, USP40, USP6, WBP1, WBP2NL, WWC3, ZIK1, ZMYND10, ZNF350, ZNF354A, ZNF415, ZNF76, ZSCAN2

Down-regulated or lower (300):
CARHSP1, CASQ2, IGSF8, TRAP1, HEATR1, GABRB1, TGFA, SERPINA3, ST3GAL4, ITIH1, ZNF260, ZNF266, SLC45A2, GMEB2, CHTF18, TM7SF3, RXRG, AHCY, SOX11, ABCB10, APBB1IP, NRG1, OLR1, INSL3, RAB24,
SUCLG1, AAMP, CACNA1S, SF3B2, POMT1, XPNPEP1, PSD4, ZNF526, LAMP3, IFNGR2, POLR2G, MT1H, TSGA10, GAD1, SHMT1, RACK1, RPS28, SEC14L4, RPS3, UGT2B4, TUBG1, HMGN1, PCOLCE, PRMT1, DAB1,
NDUFB4, KRT27, FABP6, GNB5, ARPC1B, RAB8A, TUBGCP2, PLCB2, TIMELESS, HYOU1, TSHZ1, RAB25, ATAD3A, TRIM11, GNAQ, ATP6V1C2, LTA, LRP8, ACAA1, GUCY1B1, P2RY2, AASS, TRPV4, PCDH20, YWHAZ,
LGI4, ATP6V1F, CCL25, SPA17, SLC16A3, ADGRA2, AP1S3, ITGA9, PRPF6, CHST2, HOXA5, AP1S1, MT1X, H1-3, IGSF9B, VASP, GRIN2C, PSMB4, CDH8, TMEM81, PGM1, ENTPD4, DHRS1, IMPA2, GAGE10,
SON, L3MBTL4, IGFBP2, EIF4E3, CX3CR1, DHPS, CSRP3, TMEM101, SIGLEC5, ANGPTL4, PLEKHG6, RPL12, N4BP3, SLC6A14, HMGA1, RNF41, TNFSF10, ARRDC2, ADAM19, MECR, RNH1, MATN4, PTPA, WIZ, PRPF19,
B3GNT1, NHSL1-AS1, CCDC3, S100A1, ZCCHC3, CHD5, AMFR, MAFF, LOXL4, FXR2, SLC2A10, CENPB, GDF15, KCNV2, FGL2, GMPPB, CA12, SDS, CAMK1, IL1R2, CSF2RA, CARM1, ALDOB, STMN2, PTDSS1,
ACLY, GUCA2B, RAD51AP1, PHC2, LRRC8C, TFB1M, LRRC4C, DAPK2, ALDH1B1, RAB9B, SSX1, LGALS14, GPR153, DRC4, TAL1, SUPT5H, FADS2, ANKRD16, TRIM62, LAPTM5, SIX6, CCT3, SSX4, FDX1, IL17C,
DNAJC12, PFKFB3, FLACC1, TMPRSS2, HTR4, FYCO1, LOC401220, MMP14, TFPI2, DDIT4, ADGRL3, HRAS, SELP, FZD6, FDFT1, MYORG, REG3A, RAB17, ZC3H7B, RETSAT, IL1B, EMILIN2, PGF, SLCO4A1, MRPL28,
AGRP, NXN, PDK4, CTSG, ADAT1, CPN1, LEMD2, ZNF689, ITGB4, NDFIP2, CDT1, POLR2F, MAGEA4, GSTM2, HGFAC, NUP62, SERPINB5, STK10, FXYD3, PCP2, OAZ2, TPCN1, LMLN, LAMC3, KLHL22,
SIRT4, STXBP1, STAU1, ALDOC, NINJ1, GSTM5, CCHCR1, NBL1, HTR1D, SCD, ATRNL1, TOR1B, OAZ1, TRAF4, IL2RG, CHERP, PAGE1, SLC17A2, RTN3, PLA2G5, ETV4, MED12, ENO3, SMAD7, H1-2,
ECM2, ARF1, SELENBP1, TPX2, ROPN1L, RHOU, PKD1L3, SDF2, ANOS1, SYCE2, GPI, GJB1, KIF2C, FBN2, KLRC1, SAA1, DIABLO, RPS16, TROAP, TNPO2, TNFRSF21, HOXB7, CD99, PIGX, PTPRR,
EEF2, SH2D4A, NTHL1, SLAMF7, ADGRF1, TEX101, TWIST1, H4C3, CIB2, GPR3, DERA, APOB, BICD2, BAIAP2L1, PGCKA1, BRF1, OTOS, COX6B1, EIF5, PRG2, PFKP, SAA2, GTF2F1, UTP4, GGT2P
